# GSE186280 1 V 0 SORAFENIB HUMAN

Organism: Homo sapiens
Source: Enrichr library RummaGEO DrugPerturbations 2025
Set type: genes differentially expressed after treatment with a drug or compound
Resource: https://rummageo.com/

Up-regulated or higher (349):
AHCYL2, SIK3, TAOK1, RAPGEF1, ARHGEF18, ZNF579, ZNF592, USP4, SH3BP2, ATF3, CGRRF1, OCLN, FLCN, NUAK2, PPP1R15A, EPS15L1, SGMS1, JDP2, CERT1, CYP1A1, FBXL5, SBNO2, FXR2, RAB14, FURIN,
HIF1A, SIGIRR, KLHL12, BCAR3, PTPRM, MARVELD2, ERBIN, KLHDC2, GRPEL2, SLC30A1, GIT2, INHBE, TOM1, MAP3K1, RHBDF1, PIGU, TUBE1, ARID3A, DMXL1, SNX30, CSRNP2, MAGI3, MKRN2, ARHGAP27, ZFAND5,
CCDC93, ULK1, EML2, GARS1, FGFR3, PRRC2B, NMD3, CAMK2D, HCFC2, KLHDC7B, LRIG3, PROSER2, CCDC174, SIK2, GAB2, BRD1, JUP, MED13L, GTF2IRD1, ZNF805, ARHGAP9, MIA3, EIF4A2, SPTBN1, RASAL2,
GPD1L, CNN2, CEBPG, PHF3, ATP8B1, EPB41L4B, ITPKC, BNIP1, PPFIBP1, UGP2, SYNE1, SLC30A2, MRPS30, ZNF827, MBNL2, CTIF, ENAH, DNMT3B, SUCO, MINDY3, CCPG1, AJUBA, KCMF1, CBFA2T2, RFX3,
BRIP1, SYBU, CCSER2, STRN3, LNX2, PHGDH, SDC4, KANSL1, ARHGEF2, FIP1L1, KMT5B, MIDEAS, SAT2, MICAL3, PRKAB2, VPS11, ANKRD50, SMURF1, CLIP1, STK24, RIPOR1, POLK, UBR4, XRN1, NR1D2,
MIDN, KDM6B, ITPRID2, HERC1, SLC25A36, SH2B3, JUN, MT1X, ANKRD12, CRTC2, VAPA, NCOA2, GNAI1, ARRDC3, TUFT1, AKAP8L, NCK1, ENPP1, SPNS1, SYNJ2, VEGFA, TSC22D2, CNNM4, BCL3, PER1,
DIP2C, PARD3, MEF2B, CDK5RAP2, COXFA4L2, PMAIP1, DUSP12, B4GALT5, HACD2, FYCO1, CASZ1, ZBTB10, LOC102724023, CISH, PICALM, SLC7A11, ALAD, SLC3A2, CLSTN3, ANKRD13A, GLIS2, ACAP2, YY1AP1, STRN4, LRIG2,
GRAMD1A, SETD2, OR6J1, GTPBP2, TJP1, GRB10, UNC79, B4GALT1, DDIT3, TULP4, PALM2AKAP2, KIAA1958, SECISBP2L, HIVEP2, MTMR3, NR2F6, SLC38A3, DENND5B, VPS37A, KMT2C, FAM193A, AARS1, ZFAND1, ZMYM5, CYP4F3,
SLC22A7, EMD, GGNBP2, TLCD4, EEA1, RAD23B, TEAD1, DENND4C, KMT2B, KIF5B, WWC1, WDR1, NODAL, PIM3, KDM4A, PPFIA1, ANO9, SKIL, SYDE2, CNKSR3, ARHGAP35, RAB33B, EPRS1, TNKS, RRAGC,
PJA2, LRRFIP2, MEF2D, RIOK3, POGZ, PPM1A, AMOTL2, ASNS, DST, TMEM167B, HECTD1, APOL6, TBC1D12, KDM6A, RAB3GAP1, RNF19A, PPP3CA, CRY2, PLEKHM3, OSGIN2, ZFP36L1, AKAP9, SLC20A2, RCHY1, SNX2,
MFHAS1, PELI1, GRAMD4, TNKS2, PPP3CC, CMTM8, CARS1, ZYX, WAC, CASKIN2, TTC17, COG5, MARS1, ABCA1, CERS6, JAK1, THRA, GCC1, ZEB1, SMC3, CYP4F12, SPSB1, CERS2, FAM107B, SRPK2,
ENTPD5, FOXP4, ZNF710, IRAK2, CLK3, PSPH, STAT5A, YARS1, VSIG2, CD55, CPEB4, PDLIM5, MYH9, SLC2A8, SHANK2, MED13, RHOT1, ATP6V1G2, ACBD5, TBC1D9, PTP4A1, SCYL2, CPEB2, POTEF, EPB41L5,
CLK4, GSE1, IFRD1, LGALS14, RCAN3, PPFIBP2, PTPN21, RP9, SCN9A, NAPB, ESCO1, GPCPD1, MYO7A, CHIC2, ATXN2L, FEM1B, ACTN4, SERTAD2, FGD4, ALAS1, LOC102724428, CRTC3, YES1, NEDD4, AFG1L,
RARA, ACVR1, NECTIN3, HSDL1, BAZ2B, TMEM108, AKNA, HIC2, NRP2, NEXN, THRB, ZBTB17, MTMR10, SLC44A2, SMAD7, ZNF821, PARD3B, DAPK3, PPP1R12A, SLC48A1, NFKB2, QKI, SHOC2, LRRC70

Down-regulated or lower (324):
CBLN2, UQCC1, INTS5, EIF4E2, GLRX3, MGST2, KIF9, SLC6A14, PAGR1, SURF4, TK1, TMEM265, GPANK1, POP5, RBIS, TIMM8B, NRSN2, H2AZ1, RPA3, LDLRAP1, TXNDC17, LDLRAD3, NLRP2B, FKBP3, PPP2R2C,
DTYMK, PCLAF, ARLN, INSL4, SLC38A12, MMD, MRPL20, ATP1B3, MANF, SCD, PAQR9, BNIP3, TSLIG1, FDPS, HSD17B7, DGCR8, GINS1, DNAJA1, FAM171A1, CPOX, DDX46, FBXO9, C6orf62, GNB1L, SLIRP,
PPFIA3, TCF19, COX16, KAZALD1, ASF1B, AGPAT5, DAD1, TRIR, TRMT10C, UBC, ZNF232, ZNF599, SRSF6, ETAA1, EID2B, NCBP2, TBL2, CYCS, FAHD1, ASRGL1, TGFBR3, SPATA33, NDUFS5, HSPA1A, HSPE1,
MAP3K11, TARDBP, TMT1B, ALG2, TRUB2, GCSH, CHCHD1, SNRNP25, SAFB2, MED6, C9orf40, MRPS34, SPC25, TAF7, TOMM40L, B3GALT6, CPSF6, TASOR, PABPN1, MORF4L2, RAB42, HSP90AA1, MED31, RAD51, SNRPF,
ALG5, SF3B5, MT1A, POLR3H, CNPY2, CRELD2, NHP2, LTB4R2, NANS, MGAT5, COA3, TSFM, NEDD8, SDF2L1, SLC38A11, ASPN, SAFB, IDI1, MOGAT2, TPI1, LRRC20, STARD4, VSIG10L2, EEF1AKMT4, TESC,
CBX3, CLDN14, TUBB, PLLP, METTL1, ZNF629, HNRNPA2B1, UFSP1, FKBP2, RFWD3, SLC17A9, GPR119, C17orf100, JRK, APCDD1, HMGN3, TRIP13, MAT2A, HYAL3, TUBA1C, PRDX1, TUSC2, ATP5MC1, ZRANB2, CACYBP,
FAM111B, LRG1, MARCKSL1, CCNE2, LRR1, CLSPN, PFDN6, HVCN1, HOMEZ, NASP, IGFLR1, MYH3, SAPCD2, ST6GAL1, HM13, RAB36, SRSF3, SSR3, FEN1, UBE2V1, CHAF1A, ANAPC15, FASTKD1, PLIN3, UQCRH,
ANKRD10, IKBIP, HPS6, ZNF514, NFE2, ZCCHC17, HSPA12B, SMIM12, XXYLT1, SPRYD4, DDN, EPM2AIP1, WNK4, RFX5, HSPA1B, SOAT2, CALR, H2AX, TSPYL4, VAX1, IDH1, RPUSD1, CENPS-CORT, NSDHL, LPAR6,
L3HYPDH, EXOSC4, MRM3, SLC31A2, ZNF483, FDFT1, C2orf72, TUBB4B, TMEM186, SC5D, GINS3, FBXL19, EHBP1L1, CALM1, SRRT, TMEM167A, HLA-DRB1, CYBC1, C1QTNF1, TRNP1, TIMM21, NEK11, PDCD2, POLE3, NME1,
HMGB1, MLLT6, PREB, IFT25, TIMM17A, MESD, PPP1R10, TFDP1, SOD1, ADAT3, RNASE4, CCDC142, RBX1, CCL20, MRTO4, CSTF3, TRMU, SNRPG, CCDC167, HMGN2, LCMT2, GK, SPPL2A, LMBR1, RPS27L,
NLGN2, TIPE1, NDUFB3, ARGLU1, STEAP3, TEDC1, ATP5PD, VASH1, CENPB, MRPS6, POLR2L, SQLE, CHPF2, TMEM170B, METTL3, SLC2A10, UBE2G2, CETN3, RNF138, DYRK3, PTMA, PNRC2, POTEH, CHORDC1, ZNF517,
CD46, RPL36AL, SPCS3, MYCBP, GINS2, PYCR3, ADAMTS4, BUD23, DSN1, RFLNB, TRIM25, TIGD1, SRSF2, EPOP, SERPINA12, GEMIN6, TOMM6, RIMKLA, HNRNPM, CLIC1, SSU72, AHSA1, SFPQ, TCP1, ESCO2,
HOXD1, PIGM, EMP2, MTFP1, SRSF5, OIP5, C2CD4A, FANCL, HSPA5, ZACN, TM2D2, CHAC2, JPT2, RMDN2, PSMA5, PPAN-P2RY11, KLHDC3, ATP5MJ, CCDC18, ENTPD7, HEXIM1, C1GALT1C1, NUDC, DYNLL1

Study: GSE186280
